Organism: Homo sapiens
Source: Enrichr library RNA-Seq Disease Gene and Drug Signatures from GEO
Set type: genes differentially expressed between conditions of a GEO RNA-seq study
Resource: http://www.ncbi.nlm.nih.gov/geo/

Up-regulated or higher (495):
HMGCR, FASN, RAPGEFL1, TKT, HSP90B1, PLAU, CPEB4, ATP2A2, ALDH3A2, THBS1, REV3L, ITM2B, DNAJC3, FAM135A, ITPR3, SPRR2D, JAK1, PERP, VIM, PTGS2, PRRX1, LGALSL, MPRIP, EIF3C, NUCB1,
KRT80, SBSN, HP1BP3, MT-ND5, AZGP1, PNISR, CCDC80, ALOX15B, S100A6, PROM2, MSMO1, TNXB, ELOVL1, CDKN1A, RPS25, AEBP1, TPM1, GLTP, CNFN, EEIG1, CXCL12, PDGFRB, CRELD2, ACSBG1, KRT78,
ADAMTS1, ANPEP, AKR1C1, HMGCS1, NAMPT, RPL19, ECM1, GPX3, MFAP4, FADS1, TECR, GPCPD1, PDIA4, NNMT, QARS, KRT6B, MFSD12, STAT6, ARF4, XPO1, PLXNB2, MMP2, ZEB2, GFPT1, SNX9,
CRISPLD2, NUDT4, LPP, VCAN, GPNMB, JMJD7-PLA2G4B, SSR1, ACADVL, ZNF185, SYNJ2, AFDN, SERPING1, DAG1, PALM2AKAP2, KLF4, CFH, PTMA, COL1A1, ATP11B, IL1A, LENG8, MYO5B, EPGN, CYP1A1, PLA2G4B,
CD59, COL16A1, HSD17B4, VAT1, CLK1, SREBF2, CA2, LRP1, SERPINE2, PI3, MYOF, CTSA, RRBP1, ALDH2, SERPINB13, KLK11, RBM5, RPL9, TNC, TGM1, SPRR1B, PAM, ARRDC3, COL6A3, IGFBP4,
GOLGA2, CCNI, PPP2R2C, PLIN4, LYPD5, MT-ATP8, DDOST, MAPK6, IDH2, MAPK3, MT-ND6, COL5A1, MT-CO2, COL6A2, PDPN, TMEM184A, TFCP2L1, TAGLN, RP1-20N18, ZC3H11A, KIF1C, BHLHE40, STK24, ARL4C, RHOA,
COL6A1, SYNM, FGFR1, KIRREL1, IL6ST, IL33R, TAF1D, LUM, FBLN1, HSPA9, DSTN, ABLIM1, KRT77, IL36RN, RPN1, PLD2, CCNL1, C1R, KLF5, CSRP1, POF1B, NUMA1, KIAA0930, NIBAN1, XYLT1,
AHCYL1, AKR1C2, NFE2L2, MT-CYB, IL1RN, MT1X, ZKSCAN1, HMG20B, NPIPB5, MCFD2, LAMB2, CREB3L2, CLIP1, CCN1, SBNO2, DHCR7, LY6D, MTATP6P1, TGM3, FLG, SPARCL1, CDSN, SEC61A1, EDC3, FBLN2,
SERPINH1, PPIB, DMKN, TTC3, SPRR2G, PER1, DDX3X, MT-ND4L, HYOU1, KRT79, LGALS1, SRSF5, SEC24D, HSPB7, CALU, ASAP3, COL3A1, MT-ND2, FBN1, SRRM2, MT-ND1, CALR, ERBB2, ARHGEF4, DUOX1,
ME1, GRHL3, DPYSL2, ASAP2, CFD, IRAK1, DDX17, MYO18A, MMP9, ABL1, MEF2A, HSPA5, ALS2CL, SQSTM1, EPS8L2, DDR2, KLF9, FLG2, C1S, RPL3, GNG12, COMP, HLA-B, MTRNR2L8, NUCB2,
TRAM1, HSPB1, INSIG1, ZFP91, PIM1, DNAJC10, KANK1, COL4A1, TANC1, DCT, IVNS1ABP, MYH11, TIMP2, LYNX1, UBC, AL513122, NISCH, ACSL1, THBS2, CTSB, RPL13A, IL1R1, LCE3D, ALDH3B2, SERPINF1,
PDIA6, LAMC1, RAB11FIP1, TMEM123, ACTA2, RORA, ZFAND5, CALD1, TMEM45B, USO1, OS9, PLA2G4F, ARAP1, DAB2, TM7SF2, THBD, DBI, IGFBP5, UGT1A7, SEC63, OAZ1, CEMIP2, EIF4B, DDX39B, SLC12A7,
S100A4, NRDC, FTL, MANF, EPN3, SH3BP2, MEDAG, HERPUD1, FKBP5, AQP3, PTGIS, FDPS, HLA-A, TMPRSS13, DGAT2, S100A8, RCC2, SLC26A2, ZFP36L2, NPAS2, IMPDH2, RUNX1, GANAB, MFAP5, COL1A2,
PLPP3, ATG16L2, H1-0, MT-CO3, LSS, LMAN1, ACO1, MDH2, HSP90AA1, PDGFRA, APLP2, PSAP, CTTN, MVD, ERRFI1, RPS28, GJB6, TMED7, CD74, ANO8, VEGFA, CLK3, DLG5, CTNNBIP1, NBEAL2,
HMGA1, CYB5R3, ACSS2, MMP14, KIT, SLC44A2, MYLK, LCE3E, CYBRD1, ITPRID2, CTSL, HSPA1A, DSC2, SPON1, CTSD, FSTL1, MNMIP1, MGST1, KRT5, SREBF1, MAP4K4, IGFBP3, CTNNA1, APOBEC3A, SPARC,
TXNRD1, S100A9, CYB561A3, MXD1, DSC1, SH3GLB2, MINK1, CHI3L1, TIPARP, DCN, VMP1, MAP1B, KPRP, CYP1B1, SBF1, STT3B, MT-ND4, CNBP, KCTD12, GFPT2, DOCK6, TNS1, SEL1L, SCD, MTRNR2L12,
OLFM2, TMED2, EEF1D, GPBP1L1, P4HB, CLU, ACLY, GOLGA8A, CANX, ALOX12B, EIF4A2, LPIN1, WSB1, GAS7, RPS24, MYL9, SORBS1, PRXL2A, CD248, MBOAT2, TALDO1, ALDH1A3, HDAC5, EEF2, TYRP1,
RPL12, CSDE1, NACA, OGT, PPL, HMOX1, C3, CHD2, ITGB4, EHF, KIAA1671, DSG1, SHC1, MT-CO1, ANXA6, NQO1, PDIA3, SYVN1, BNIP3L, RBM25, COL4A2, GSN, IER3, SERPINB2, UGCG,
TGFBR2, NR1D1, CA12, KLK10, MAFF, FADS2, MT-ATP6, NCCRP1, COPA, FMOD, SLIT3, CLMP, HDLBP, MRC2, QSOX1, SLC45A4, KRT2, PRG4, GLUL, SPRR1A, HECTD1, EDEM1, RPS17, PIK3R1, DES,
KRT6C, DPYSL3, GOLGA4, CDHR1, DHCR24, SURF4, TPM2, SPTBN2, SSR3, B2M, APOD, DNAJB11, ARHGAP35, ACKR3, ACAT2, TCEA1, TRAM2, ZBTB7B, SPRR2E, GTF3C1

Down-regulated or lower (498):
KRTDAP, SERPINB5, SLC22A23, CCL20, TMSB10, CELSR2, EIF5, TMPRSS4, RPS27A, PLA2G4E, ZNFX1, STEAP4, PTGFRN, MALL, TYMP, SON, YWHAZ, ATP13A3, CEBPD, TMEM45A, PPIA, P3H2, PRELID1, SLC1A5, TUBA1C,
GBP2, KDM5B, SOX9, APLNR, SERPINB7, EIF6, TSR1, PFKFB3, FAT1, SYNGR2, RPL8, RPS18, SACK1C, FYTTD1, YWHAH, RPS3, CDC42, CD44, CLIC1, FERMT1, XRCC6, JUN, CASP14, EIF2AK2, PNP,
CFB, TGFBI, MMP3, LAMB3, RPL10A, TXN, KRT1, IL1RAP, RPL18A, IER2, UBE2Z, FST, FLNC, KRT15, EPRS1, PAICS, RPS26, PHLDA1, EIF4A3, GJB2, ATF4, PKP1, IFIT3, SNRPB, PLK2,
ACTR3, NIBAN2, LAMC2, FGFBP1, EMP1, RPL7, ETS1, RPL27, FSCN1, KRT16, ID1, EEF1G, SLC7A1, CAP1, LGALS7B, DLST, CELSR1, RRP12, NOLC1, RIGI, TM4SF1, RAC1, DCD, TFRC, EPPK1,
MARCKS, KRT75, ERC1, LRRC59, SORD, TXNIP, CCT3, MYO10, PGF, AC004057, HSP90AB1, SOWAHC, INHBA, POLR1A, SACK1A, LAMA3, BNC1, SYNCRIP, OAS1, S100A2, DSC3, HAS3, STAT1, RPSA, CAPNS1,
CDCP1, CRYBG1, SLC2A1, HELZ2, JPT2, PFKP, PSAPL1, PKM, YWHAE, SUSD6, CCT7, DSG2, MSN, SLC3A2, MX1, RHOC, CTNND1, BMP2, OAS3, PEA15, YWHAG, EFNB1, VDAC2, EIF4G2, HNRNPA2B1,
YBX1, RAB11FIP5, EEF1A1, NECTIN1, TNFRSF12A, CLDN1, S100A14, CLTC, ACTB, UBE2D3, PRNP, PFN1, TPI1, NCOA4, CLIC4, AMOTL1, PTPRF, CCT2, RPL6, CCT4, CYB5R1, PI15, TUBB6, TSC22D1, VKORC1,
HSPA8, ANXA1, DDIT4, SF3B3, IVL, LCE1C, DIP2B, KLHL21, RPLP0, ANXA8L1, TWF1, TES, HSPB8, RAN, SLC38A2, AHNAK2, RPL15, ENAH, NOTCH2, FEM1B, TACSTD2, SLC7A5, IFFO2, EIF3B, ZNF395,
FLNB, CAPG, PPP1CB, CXCL2, SACK1H, TRIM29, TCP1, ITPKC, FOSL2, KRT86, PLEC, DST, TARS1, ATP12A, EGLN3, CORO1C, DTX3L, SACK1G, PGAM1, RPL13, SMG1, ATP1A1, VCP, MYC, PPIF,
HNRNPF, KRT34, RPL37A, EIF4A1, S100A7, ENO1, PGK1, GNAI3, EIF3CL, RPS13, RREB1, MYH9, FAT2, TUBB2A, TMSB4X, CLDN4, TRIM28, HLA-E, ACTN1, PSAT1, SACK1B, PDCD11, NLRX1, GJA1, SOD2,
CCT6A, RHOB, GPI, AHNAK, EIF3A, RPS19, CCT5, ANXA2, CDK6, CAB39, G0S2, SPTAN1, CAVIN1, CXCL3, RPL39, ARPC2, CFL1, RPL23, AK4, LRP4, TUBA1B, IRF6, CDH1, LIMA1, MCL1,
NDFIP2, LRRFIP1, ANXA3, F11R, STC2, ITGA6, HLA-C, VPS4B, JUP, CSNK1A1, KRT85, AGFG1, RPL9P8, ITGAV, TAGLN2, ANXA8, KLF6, TPT1, MAPRE1, SF3A1, ACTN4, HNRNPA1, BZW1, TP63, SFN,
KLF13, HEPHL1, SRSF3, SERBP1, KARS1, KRT81, CTSV, APPL1, SPRR2A, IQGAP1, CXCL5, DIAPH1, KRT71, SLC38A1, MBNL3, DUSP7, SLC34A2, CALM2, PPP1R14C, OAS2, RPL4, CNOT12, RPS29, MAP4, EIF4H,
LRATD1, ITGA3, RPL31, S100A11, EIF5A, S100A16, GJB3, MPZL2, HNRNPM, CXCL8, MUCL1, GNB1, SPINK5, SLC5A1, MPZL1, YBX3, EGLN1, DDX6, LUZP1, IDS, TRIM16, KRT25, MAF, GREM1, GALNT6,
MYL6, DYNC1H1, KCTD15, TJP2, PTBP1, S100A10, YWHAB, KRT27, KRT14, PLP2, EZR, KPNA4, FUS, COL17A1, HRH1, RPL24, KRT31, KTN1, DDI2, MX2, ETS2, MAL2, MAFB, CAPRIN1, ASNS,
SERPINA3, ABL2, MIF, GARS1, WDR1, RPS2, EIF1, LAMP2, SF1, H3-3B, SMARCD1, EFNB2, PRSS3, NOTCH3, HNRNPU, DSP, TGFB1, NPEPPS, MTHFD2, TPM3, LDHA, NDRG1, HIVEP2, LRRC15, MED13L,
EIF3D, XBP1, SDC1, ANGPTL4, FCGBP, ACTR2, IFI27, ACTG1, IER5, JUNB, RPL5, EMP2, RPS14, SERPINB4, EPAS1, COXFA4L2, TMBIM1, MAP3K1, PDLIM5, NIPAL4, TUBA4A, NCOA7, DEGS1, URB1, TNFAIP3,
FBLIM1, CXADR, MACF1, RNASE7, JAG1, CD24, HNRNPK, LARP1, CDH3, TCHH, GAPDH, SMTN, HAPSTR1, KRT6A, CLCA2, C1orf116, PPRC1, CAV1, IFI6, CTNNB1, ZNF750, MET, TMBIM6, TPM4, EPHA2,
RNF144B, IFIT1, PPP2R1A, CAPN2, SHTN1, PLS3, GSPT1, RTN4, IL13RA1, PAFAH1B1, KLF10, GNB4, RND3, PALLD, JAG2, RSAD2, DSG3, FOSL1, CA9, PPP2CA, PARP14, PPP2CB, UBR4, SERPINB1, RPS10,
FABP5, DDX21, ADAR, AZIN1, MARS1, MYL12B, CXCL1, SFPQ, EIF4EBP1, MFN2, KLK6, BCL9L, G3BP1, SLC6A14, RCAN1, PPP1R3C, BNIP3, MORC4, RPS3A, STAT3, ALDOA, RPS4Y1, RPS4X

Gene set: FICZ Skin Biopsy (Non-Lesion) 16hrs GSE47944
Study: GSE47944
